Gene list: Simvastatin-1200 mg/kg in Corn Oil-Rat-Liver-0.25d
Species: Rattus norvegicus
Database: Enrichr library DrugMatrix
Set type: genes differentially expressed in rat or human cells and tissues after a compound
Resource: https://ntp.niehs.nih.gov/drugmatrix/

Up-regulated or higher (297):
Aanat, Abcb11, Acaa1b, Acaa2, Acadl, Acly, Acox1, Acsl4, Adam10, Adamtsl4, Adora1, Adtrp, Akap4, Akr1c14, Akr1d1, Akr7a3, Alas1, Alb, Anapc2, Ang, Ankrd54, Ap2b1, Ap2m1, Apcs, Apoa1,
Apoc1, Arg1, Arl1, As3mt, Asic3, Atp5mc1, B3gnt7, Baat, Bola1, Btf3, C17h6orf62-ps1, C1h11orf58, C3, C8b, C9, C9h2orf69, Capn9, Cars1, Cavin3, Ccdc86, Ccng1, Cd302, Cdo1, Cdv3l1, Ces1c,
Cfi, Chac1, Chrna1, Cisd1, Clpx, Cnppd1, Comt, Crat, Creg1, Cstb, Ctsl, Cyb5a, Cyp17a1, Cyp1a2, Cyp2c22, Cyp2e1, Cyp3a18, Cyp3a23-3a1, Cyp51, Ddx1, Ddx24, Degs1, Uox, Dynll1, Eef1b2,
Ehhadh, Eif2s1, Eif2s2, Eif3g, Eif3h, Eif4a1, Eif4ebp1, Eif4g2, Emc3, Enc1, Ephx1, Etf1, Fabp1, Fabp7, Fam98a, Fdft1, Fetub, Flna, G0s2, Gadd45a, Gars1, Gc, Gch1, Gclc, Gda,
Gdf15, Ghdc, Glyatl2, Gne, Gnpnat1, Gpr176, Grm7, Gsta2, Gstm1, Gsta3, Gtf2b, Gys2, Hacl1, Hadhb, Herpud1, Hmgcr, Hmgn1, Hnrnpk, Hp, Hspa8, Hspb3, Hspb8, Hspe1, Iars1, Ibsp, Icam1,
Idi1, Il6r, Ilk, Inhbe, Insig2, Itih3, Itih4, Itpa, Jagn1, Katnbl1, Kcna2, Khk, Pnp, Kti12, Lars1, Ldha, Ldhal1, Leng9, Lgals8, Lsr, Lss, Mal2, Mapk14, Marchf6, Mat1a,
Mat2b, Med1, Mfsd2a, Mgst1, Minpp1, Mlycd, Mrfap1, Mrnip, Mrps5, Msmo1, Mtarc1, Mtss1, Mvd, Mvk, Myo9a, Ndufb7, Nedd4, Nob1, Npc2, Nptxr, Nqo1, Nr0b2, Nr1i2, Nradd, Nsa2,
Nsdhl, Nsun2, Nudt4, Nudt7, Nupr1, Oas1k, Odc1, Optn, Osbpl9, Osgin1, Pabir1, Pah, Pcp4l1, Pdk4, Peli1, Perp, Pfkfb1, Pgap6, Pgcka1, Pigu, Pitpnb, Pkp2, Pmvk, Pnpla2, Pon1,
Ppcs, Ppm1f, Psat1, Psma4, Psma5, Psma6, Psmb3, Psmc1, Psmc2, Psmc4, Psmd9, Psme1, Ptgis, Ptpn7, Pttg1ip, Puf60, Pxmp2, Pxmp4, Rab6a, Rack1, Rai14, Ran, Rbbp7, Rbm25l1, Rbms3,
RGD1563521, RGD1565157, RGD1565889, Rheb, Rnase4, Rnf139, Rpl10, Rpl10a, Rpl23, Rpl32, Rpl6, Rps17, Rps3a, Rps6, Rrp7a, S100a9, Sar1b, Sars1, Sc5d, Scarb1, Sephs2, Serf2, Serpina3m, Serpini2, Shmt2,
Slc17a5, Slc22a7, Slc25a30, Slc25a33, Slc38a2, Slc3a2, Smad5, Smim14, Snrnp25, Snw1, Sparc, Spon2, Srm, St3gal6, Stat3, Sult1b1, Sult2a1, Tacr1, Tcp1, Tln2, Tmem147, Tmem97, Tnfrsf11b, Tp53i13, Tprg1l,
Trir, Trnt1, Tsku, Txn1, Txnip, Ube2f, Ube2g2, Ubqln1, UGT1A6, Ung, Urah, Use1, Uso1, Vom2r40, Vps33b, Vps51, Wbp1l, Wdr12, Yars1, Ywhag, Zfp354a

Down-regulated or lower (303):
Aadac, Aadat, Abat, Abcc6, Acadm, Acads, Acox2, Acp2, Acy1, Adh1c, Adi1, Adora3, Auh, Agpat2, Ahcy, Alad, Aldh16a1, Aldh6a1, Ankrd13c, Ankrd46, Anp32a, Anpep, Aox1, Apoa2, Apoa5,
Apoe, Arhgef19, Asgr1, Tat, Atosa, Atp5f1a, Atp5f1c, Atp5f1d, Atp5mc3, Atp5mf, Atp5po, Avpr1a, Azgp1, Babam2, Bkgd, Bri3, Bsg, C1s, C2, C4bpa, C4bpb, Ca3, Ca5a, Calm2, Calm3,
Canx, Carhsp1, Cbr4, Cbs, Ccl6, Cd74, Cdc50a, Cdh1, Cebpa, Ces1e, Chchd3, Cideb, Clk4, Clu, Cmpk1, Cops6, Cops9, Cox5a, Cox7b, Cpeb4, Cpq, Csrp1, Cth, Ctsc, Cxcl12,
Cxxc5, Cycs, Cyp2a2, Cyp2c11, Cyp2c6, Cyp2f4, Cyp7a1, Cyp8b1, Dctn5, Dcxr, Ddc, Depp1, Dhtkd1, Dlc1, Dmgdh, Dnpep, Dpyd, Dpys, Ebpl, Echs1, Eci3, Ei24, Enpep, Enpp3, Ephx2,
Erlin1, Etfb, Ethe1, F10, Fads1, Fah, Fbxo9, Fmo1, Fmo3, Ftcd, Fth1, Fzd5, G6pc1, Galnt11, Gamt, Gbe1, Gchfr, Gck, Gckr, Gfm1, Glod5, Glul, Gnmt, Gstt3, Gucy1b2,
Haao, Hadh, Hand1, Hao2, Hhex, Hibadh, Hmga2, Hnrnpm, Hrg, Hsd17b6, HSD3B, Hspa5, Id2, Isca2, Ivd, Kank1, Kctd6, Kynu, Lamp2, Lamtor2, Lamtor4, Laptm4b, Lhfpl3, Lhpp, Lipc,
LOC679725, LOC685548, Lrp1, Macrod1, Manba, Maob, Map2k5, Masp2, Mbl1, Mcee, Mdh2, Mgat4b, Mgmt, Micos10, Mif, Mpc1, Mpst, Mrpl16, Mst1, Mtarc2, Mtx2, Mxd4, Ndufa10l1, Ndufa3, Ndufb10,
Ndufb11, Ndufb5, Ndufb8, Ndufs2, Ndufs7, Nfe2l2, Nfib, Nipsnap1, Nipsnap3a, Nlgn2, Nnt, Nr1h4, Nrep, Nudt21, Oaf, Orm1, Otc, P4hb, Park7, Pck1, Pdia3, Pdia4, Pecr, Pgam1, Pgk1,
Pgrmc1, Phb2, Phlda3, Pigr, Pkdcc, Pkig, Pklr, Pld2, Plg, Pnrc1, Popdc2, Ppa1, Ppp1r3c, Prdx1, Proc, Prodh1, Prodh2, Prph, Psmb7, Ptgr1, Pyroxd2, Rarres2, Rbis, Rdh7, Reln,
Rfk, Rida, Rnf128, Rnf19a, Rnf8, Rnls, Rpl12, Rps11, Rps20, Rpsa, RT1-Da, Sccpdh, Scp2, Sdf2l1, Sdhb, Sdhd, Sec11c, Selenbp1, Selenof, Selenop, Serp1, Serpina10, Serpina3c, Serpina3n, Sert1,
Sigmar1, Slc10a1, Slc19a2, Slc22a18, Slc25a3, Slc27a2, Slc37a4, Slc40a1, Smpd1, Snx3, Sod2, Srsf5, Stac3, Stard7, Stt3b, Sult1a1, SULT1C1, Sult1e1, Swi5, Tars1, Tcea3, Timm23, Tmbim6, Tmed2, Tmed9,
Tmem150a, Tmem176a, Tmem205, Tmem256, Tmem50a, Tpt1, Tram1, Trappc13, Tsc22d1, Tspan12, Tspan31, Tubb4b, Tyrobp, Ugdh, Ugp2, Ugt2b15, Uqcc2, Uqcrc2, Urod, Uxt, Vdac2, Vegfa, Vmp1, Vtn, Wfdc2,
Xirp1, Zfp36l1, Znrf1
